Gene list: ICOS
Species: Homo sapiens
Database: Enrichr library LINCS L1000 CRISPR KO Consensus Sigs
Set type: genes differentially expressed after knockdown, knockout, mutation or overexpression of the named gene
Resource: https://maayanlab.cloud/sigcom-lincs/#/Download

Up-regulated or higher (248):
CDS1, MOCOS, AP2M1, CSTA, TRIM44, ABCG2, ANXA3, HACD1, FOXM1, FCN1, KLRK1, OLFM4, FOXA1, SLC4A2, SLC7A5, CYBB, TSPAN4, ADO, TNS1, HLA-DPA1, JCHAIN, AGRN, ITK, MLEC, NETO2,
TMEM255A, TLR4, AQP3, RNASE6, LIMCH1, FYB1, FABP6, SEMA4D, ENO2, S100A12, ITM2C, DDIT4, CD81, FASN, CUX2, SEPHS1, AHSP, ERBB2, YTHDF1, SCGB1A1, TNC, CXCL13, IKZF1, SLC5A6, NKG7,
LGALS3, FBL, SLC22A4, SLC6A8, CAPG, EPHB4, CCL5, MS4A6A, CLEC10A, TRIM28, TKT, KLRB1, MET, VPS51, GPI, CTSS, ADA2, SDC1, SMAD7, RASSF4, SPINT2, ACP5, PNMA8A, CD3D, MS4A3,
TRIP6, ARID1A, ALDH3A1, HLA-DMB, KRT18, BMP7, SLC25A37, PHLDA2, LSM5, HLA-DQA1, NKX3-1, CYP4B1, ZNF580, FZD2, NACC2, PPDPF, RAB20, NUCKS1, CTPS1, POLD2, PRDX2, RNPEP, NELL2, PFKP, WASHC4,
CDC42EP3, CCL4, RPS4Y1, GPX3, CD2, GZMK, SCD, BASP1, SPOCK2, IL2RB, ALDH2, CSGALNACT1, DLGAP5, PLAC8, RNF167, TMEM63A, PHB2, MSMB, TGFBI, CD8A, KHK, PPFIBP2, GZMA, TBL1X, GPR18,
PIK3CD, FBP1, ACAA1, FMO3, TGM2, CASP10, SARS2, CXCL9, RETREG1, SRC, LONP1, KLRD1, PRF1, TNFSF10, IRF8, HMBS, LGALS2, ADAT1, GZMB, XPO7, DHTKD1, CXCL11, IGSF6, PTGER4, CST7,
SLC37A4, LCN2, NEFH, HLA-DPB1, CDH3, DNMT3A, ABCA2, MNDA, CTSW, CCL19, CD1D, BHLHE41, NR1H2, ATP5F1D, TRIM2, EIF3B, ISOC2, SMARCD2, PRKCSH, NME4, RRAGA, UBE2S, CLEC7A, TARP, LITAF,
FAM171A1, RNF130, GALNT7, NHERF1, COXFA4L2, CLEC4A, LGR5, KDM5D, FCER1G, IGFBP2, ZKSCAN1, DSE, CEACAM6, P2RY13, NEBL, PAN2, LST1, FGL2, SLAMF7, GIMAP6, CCR2, SAMHD1, IL7R, ALAS2, ADAMDEC1,
SPARC, DEGS1, MYCL, SORL1, DGKZ, SLC23A2, METRN, TYROBP, SLC3A1, COPS7A, COL21A1, HMG20B, HNRNPUL1, RGS1, KLK3, GZMH, PNKP, RIPK4, SELL, KLK2, GPR171, LDOC1, PTK2, G6PD, CCR5,
IFI16, SLC2A4RG, CCR7, SHMT2, XCL1, BCAS3, LDLRAP1, AOAH, LTF, DHCR24, TOR3A, EPHB2, RUNX3, CYFIP2, SOX13, PLXNB2, ITGA3, IDO1, POLR2I, COL7A1, EIF1AY, FIS1, BCAM

Down-regulated or lower (245):
ABCA8, ABCD3, ABHD3, ABI2, ACSL4, ANKRD12, AP3S1, AREG, ARF1, ARF4, ARHGEF6, ARL6IP1, ARMCX3, ATF3, ATP2B1, ATP6V1H, BBX, BCAT1, BCL10, BEX1, BMP4, BTG1, BTG3, BTK, CA12,
CALB1, CCN2, CCNG2, CD164, CD34, CD36, CDKN2A, CDKN2C, CHAC1, CHRNA3, CILP, CITED2, CLEC2B, CLIC1, CNN3, COL15A1, COL3A1, COL5A2, COLEC12, COQ8A, CRABP2, CRIP1, CRYAB, CSNK1A1, CTSA,
CXCL14, CXCL2, CXCL3, CXCL8, CYP17A1, DAXX, DHRS2, DIO2, DKK1, DKK4, DLC1, DLK1, DLX5, DNAJB9, DSP, DUSP1, DYNLRB1, EFEMP1, EFHD1, EGR1, EIF4A2, EIF5, EMP1, ENPP1, F13A1,
F2RL1, FABP4, FABP5, FEM1C, FNDC3B, FST, G0S2, GAP43, GATA6, GJA1, GLOD4, GLUL, GNG5, GOLT1B, GPR37, GPR88, GPX7, GSTM3, GTF2B, GULP1, HS2ST1, HSD17B2, HSPA1A, HSPA2, HSPB1,
ID3, IDS, IER3IP1, IFI27, IFI44, IFI6, IFIT1, IFIT3, IGFBP5, IL17RB, IL1R1, IL6ST, JAM2, JUNB, KLF10, KLF2, KLF6, KRT23, KRT5, LAMTOR3, LIMS1, LMO2, LMO4, LPL, LRRC17,
LRRC42, LYVE1, MAN1A1, MAP1LC3B, MCL1, MICB, MMP19, MOB4, MRPL18, MT1E, MT1F, MT1G, MT1H, MT1HL1, MT1M, MT1X, MT2A, MXRA5, MYBPC1, MYL12B, MYL2, MYOT, NAMPT, NAV3, NCK1,
NEU1, NRAS, NUPR1, OASL, OLFML3, PAPSS1, PCOLCE, PCOLCE2, PDCD4, PDP1, PEG10, PEG3, PENK, PI3, PLK2, PLPPR4, PLSCR3, PLSCR4, PMAIP1, POSTN, PRKAA1, PRPS2, PRSS3, PSMD10, PTGS2,
PTPRZ1, PTX3, RAB1A, RAB8B, RABGGTB, RAP1B, RAPGEF4, RAPGEF5, RBP4, RCAN1, RGS2, RGS4, RNF103, RNPS1, RTN2, RTN4, SAT1, SCG2, SCG5, SCGB2A1, SCGB2A2, SCRG1, SELE, SELENOP, SEMA3G,
SERPINB2, SGCE, SH3GLB1, SIRT3, SLC2A10, SLC2A3, SLC35E3, SLC39A14, SLN, SLPI, SNAI2, SPIN1, SPINK1, SPINK5, SPRY1, SST, STC2, SWAP70, SYT1, TCEAL9, TF, TFF2, TFPI, TGIF1, THBS4,
TIMM22, TIPARP, TM4SF1, TMBIM1, TMEM14A, TRAM1, TREM1, TSPAN7, TUBB2A, TWIST1, TWSG1, TXNIP, TXNL1, TYRP1, UBE2B, VAPA, VPS4B, WDR7, WIF1, ZNF415
